GENES_CORRELATED_WITH_ABL2_DEPENDENCY
Homo sapiens, MSigDB 2026.2.Hs, computational perturbation signatures

Genes correlated with the sensitivity to CRISPR knockdown of gene ABL2. The procedure to generate this gene set is as follows: we began by generating a CRISPR sensitivity vector using the negative relative cell viability readouts from the DepMap CRISPR screen (release 25Q3, Broad Institute) for gene ABL2. We aligned this dependency data with DepMap global mRNA expression data (CCLE mRNA, release 25Q3), retaining only the 1,106 cell lines present in both datasets. The overlapping samples were randomly partitioned into a Training Set (66%) and a Test Set (34%). Using an information-theoretic association metric, we quantified the association between the CRISPR dependency target and the mRNA expression of every gene in the training set. This process ranked genes based on how closely their expression aligned with the specific gene ABL2 CRISPR dependency. Subsequently, we performed a gene set optimization procedure. Using varying numbers of the top-ranked genes we constructed candidate gene signatures. We then computed the association of their ssGSEA-derived enrichment scores against the CRISPR target, and identified the gene set size that maximized the association score in the training data. This procedure defined the final genetic perturbation-based gene set for gene ABL2. Finally, we validated the gene set against the target in the test set to ensure it exceeded a minimum association threshold (0.20).

Members (45):
SOCS1, YY1, USF3, CREG1, DNAAF2, PSENEN, CHKA, TM7SF2, PKLR, KRTCAP2, CIB2, FKBPL, IL23A, MYLIP, CCT6B, RAB6B, ZMYND12, NEK3, RAMAC, RABGAP1L, SELENOK, LYSET, TMEM182, GPR160, ZNF564,
ESCO1, LRIF1, PLEKHF2, ZNF14, TIGD3, VMA22, HAX1, PARL, C21orf91, POMK, MREG, WARS1, DDIT3, EIF1B, SWSAP1, APOC1, POLR1H, SLC50A1, GALC, APOE
